GSE176555,GSE176556 1 V 0 ACRIFLAVINE HUMAN
Homo sapiens, Enrichr library RummaGEO DrugPerturbations 2025

Study: GSE176555, GSE176556
Set type: genes differentially expressed after treatment with a drug or compound
Resource: https://rummageo.com/

Up-regulated or higher (1407):
A4GALT, ABCA12, ABCB6, ABCC3, ABCC5, ABHD12, ABHD15, ABHD17C, ABHD18, ABHD2, ABHD4, ABHD5, ABHD6, ABTB2, ABTB3, ACBD7, ACER2, ACHE, ACOT1, ACOT7, ACOXL, ACTA2, ACVR2A, ADAM15, ADAM32,
ADAMTS5, ADCY1, ADCY6, ADCY8, ADCY9, ADIPOR1, ADO, ADPRH, ADRA2C, ADRB1, ADRB2, AFTPH, AGBL3, AHCYL2, AHR, AK9, AKAP1, AKIRIN1, AKR1B10, AKTIP, ALDH1A2, ALDH1A3, ALDH8A1, ALKBH5, ALOX5,
ANAPC2, ANGPT1, ANK1, ANKEF1, ANKRA2, ANKRD13A, ANKRD13C, ANKRD24, ANKRD34B, ANKRD42, ANXA1, ANXA5, AP1S2, AP4S1, AP5M1, APAF1, APBA1, APOBEC3F, APOD, ARFGEF3, ARHGAP10, ARHGAP20, ARHGAP23, ARHGAP42, ARHGAP5,
ARHGAP6, ARID5A, ARK2N, ARL4D, ARL8A, ARMC5, ARNT2, ARPP21, ARSK, ASB6, ASB7, ASCC3, ASCL1, ASF1B, ATG16L1, ATG2B, ATG4A, ATMIN, ATOH7, ATOSA, ATP1B1, ATP2A1, ATP6V0C, ATP6V0D1, ATP6V1A,
ATP6V1C1, ATP6V1D, ATP6V1E1, ATP6V1H, ATP8A2, ATRIP, ATXN2, B3GNT2, B3GNT7, B3GNT9, BACE1, BAG3, BAHD1, BAIAP2, BAIAP2L1, BAMBI, BARHL2, BBS7, BBX, BCL2L1, BCL6, BCL9L, BCO1, BCORL1, BEAN1,
BECN1, BEND7, BEST4, BEX4, BLOC1S4, BLTP3B, BLVRB, BMPR1A, BRD10, BRIP1, BRMS1L, BRPF3, BTG3, BTG4, C10orf105, C10orf88, C11orf24, C11orf96, C15orf62, C1orf52, C1QL3, C21orf91, C2CD2, C2CD2L, C3orf80,
C6orf120, CA14, CABYR, CACNA2D1, CADM1, CAMK1D, CAP1, CASK, CASP5, CASP7, CASZ1, CBR1, CBX4, CCDC122, CCDC134, CCDC136, CCDC15, CCDC184, CCDC50, CCDC51, CCDC62, CCDC82, CCN3, CCNA1, CCND1,
CCND3, CCNE1, CCNO, CCNT2, CCNYL1, CCP110, CCRL2, CD207, CD7, CD82, CDC14A, CDC37L1, CDC42EP3, CDCA5, CDIP1, CDK1, CDK13, CDK9, CDKL3, CDKL5, CDKN1C, CDKN2B, CDKN2C, CELSR2, CEMIP2,
CENPP, CENPQ, CEP104, CEP120, CEP164, CEP170B, CEP85L, CERS2, CERS6, CERT1, CES2, CES3, CETN3, CFAP20, CFAP20DC, CFAP44, CFAP70, CFAP90, CFAP92, CGB7, CHCHD7, CHI3L2, CHKA, CHMP2B, CHMP5,
CHRNA4, CHST2, CHST8, CHSY3, CHTF8, CIAO2B, CIC, CIPC, CITED2, CLBA1, CLDN1, CLDN3, CLDN9, CLIC6, CLPTM1L, CLTB, CMBL, CNNM2, COBLL1, COL11A2, COL17A1, COL20A1, COL25A1, COL7A1, COPS3,
COPS9, COQ8A, CORO2A, COX6A1, CPEB2, CPM, CPNE3, CPNE8, CRABP2, CRAMP1, CREBBP, CREBRF, CREG1, CRISPLD1, CRISPLD2, CRYBG1, CSNK1G1, CSNK2B, CSRNP1, CSRP2, CST3, CSTF3, CTNNAL1, CTSL, CTSV,
CTSW, CTXN2, CTXN3, CUL2, CUL4B, CUTA, CUX2, CWC15, CXADR, CXCL16, CYBRD1, CYFIP1, CYFIP2, CYLD, CYP19A1, CYP1A1, CYRIB, CYTH3, CYTL1, DACT1, DCLK1, DCLRE1B, DCPH1, DCST2, DDB2,
DDN, DDR1, DDX4, DEDD2, DENND2D, DEPDC7, DGKI, DGKZ, DHDH, DHX8, DHX9, DIAPH3, DIPK2A, DKK2, DLX2, DMD, DNAI3, DNAI4, DNAJA4, DNAJC28, DNHD1, DNMT3L, DOCK8, DPP4, DPYSL4,
DRAM1, DRAXIN, DRC10, DRC11L, DRC8, DSC3, DSCAML1, DSPP, DUSP11, DUSP14, DUSP16, DUSP19, DUSP7, DYNLL1, DZIP3, EBF2, EDA2R, EDC4, EED, EFCAB5, EFNA3, EFNB1, EGFL7, EHBP1, EIF2B2,
ELAPOR1, ELFN1, ELFN2, ELL, ELL3, ELOA, ELOVL2, ELOVL4, EMC3, EMC7, ENTHD1, EPB41L5, EPHA2, EPHB6, EPOP, EPPK1, EPS8L2, ERI2, ERO1B, ESM1, ESPN, ESYT2, ETNPPL, EXO1, EXO5,
EXOC6B, EXPH5, EZR, F8, FAM131B, FAM135A, FAM13A, FAM149A, FAM184A, FAM219A, FAM222A, FAM43B, FAM53C, FAM81A, FASN, FAT1, FAU, FBLN7, FBN2, FBRS, FBXL12, FBXL14, FBXL17, FBXL18, FBXO28,
FBXO3, FBXO31, FBXO33, FBXO34, FBXW7, FCER1A, FDXR, FEM1C, FGF12, FGF13, FGFR2, FGFR3, FHIP1A, FIG4, FJX1, FLCN, FLT3, FNDC7, FOXA1, FOXD1, FOXD3, FOXE1, FOXI2, FOXL1, FOXO6,
FOXR1, FRG1, FRMPD4, FUBP3, FUNDC1, FUT5, FXR2, FXYD2, FZD10, FZD5, FZD7, FZD9, GABARAPL2, GABPB2, GAL3ST4, GALNT6, GALR2, GAN, GAPVD1, GAS7, GATA2, GATAD2A, GATC, GBX2, GCC2,
GCH1, GCNT2, GDAP2, GDF15, GDF7, GDNF, GET3, GFM2, GFPT2, GHSR, GID4, GINM1, GIT1, GJA3, GJB2, GJD3, GLCCI1, GLDC, GLI3, GLRB, GLS2, GLYR1, GNA11, GNAI1, GNAZ,
GNB1L, GNG12, GNS, GON7, GPATCH2L, GPC1, GPD2, GPHN, GPM6B, GPR155, GPR19, GPR87, GPRIN2, GPX3, GRB7, GREM1, GRID1, GRIP2, GRK3, GSE1, GSTCD, GSTP1, GSX2, GTF2B, GTF2IRD2B,
GTPBP1, GZF1, H1-1, HACD1, HAND1, HAP1, HCFC1R1, HCFC2, HCN2, HECA, HELQ, HELZ, HEPHL1, HES6, HEXIM1, HIC2, HINFP, HIRA, HIVEP2, HLA-C, HMCES, HMMR, HOXA10, HOXA4, HOXA5,
HOXA7, HOXB7, HOXC13, HOXD1, HPCAL4, HRAS, HRCT1, HRH3, HS2ST1, HS3ST6, HS6ST1, HSD17B12, HSDL2, HSF1, HSF5, HSPA12A, HSPA14, HSPA1B, HSPA1L, HSPA4L, HSPB7, HSPB8, HTATIP2, HVCN1, ID2,
IER5, IFT20, IGF2R, IGFBP3, IGFBP7, IGFL3, IKBIP, IKZF5, IL10RB, IL12A, IL13RA1, IL15RA, IL17RD, IL1RAP, IL21R, IL4R, IL7, ILRUN, INAFM2, INCA1, INKA2, INPP1, INPP5A, INSIG2, INSYN2A,
INSYN2B, INTS6L, IP6K3, IQCN, IQSEC3, IRAK4, IRF2, IRF4, IRS2, IRS4, IRX1, IRX5, ISCU, ISOC1, ITGA1, ITGA4, ITGA8, ITGAM, ITM2C, ITPK1, ITPKC, ITPR3, JAZF1, JCHAIN, JHY,
JPH1, KAT2B, KATNB1, KCNG2, KCNJ12, KCNJ2, KCNJ4, KCNK13, KCNMA1, KCTD1, KCTD5, KCTD8, KDM4B, KDM6A, KDSR, KIAA0040, KIAA0513, KIAA2013, KICS2, KIDINS220, KIF21A, KIF26B, KITLG, KLF10, KLF5,
KLHL15, KLHL24, KLHL25, KLHL29, KLKB1, KLLN, KREMEN2, KRR1, KRT80, LACC1, LARP1B, LCA5, LCMT1, LEMD3, LGALS8, LGI3, LGR5, LIFR, LIMA1, LIN28B, LIN54, LINS1, LITAF, LMAN2L, LMBRD2,
LMTK2, LOXL4, LRATD1, LRCH2, LRCH4, LRRC56, LRWD1, LSG1, LSM3, LSM4, LY6G6F, LYNX1, MAD1L1, MALT1, MAMDC2, MAN1A1, MAP10, MAP2K3, MAP2K4, MAP3K1, MAP3K21, MAPK13, MARCHF4, MARCHF9, MARVELD2,
MAST3, MASTL, MATN3, MBD1, MCC, MCOLN1, MDFIC, MDGA2, MDH1, MED12L, MED13, MEIG1, MEP1A, MEST, METAP2, METTL6, MFAP3L, MFN2, MFSD6, MGAM, MGAM2, MGME1, MIB2, MICA, MICALL2,
MICB, MINDY3, MINPP1, MIS12, MITF, MLF2, MLNR, MMP1, MOB1B, MOB2, MON1B, MORC4, MPLKIP, MPV17L2, MPZL3, MRAS, MREG, MRPL39, MRPL44, MRPL49, MRPS33, MRPS6, MSANTD1, MSANTD2, MSH4,
MSRA, MSX2, MTG2, MTNAP1, MTRF1L, MUC19, MXRA5, MYBL1, MYCBP, MYH16, MYLIP, MYRIP, N4BP2L1, NAA30, NACC1, NADK2, NAMPT, NAT8, NATD1, NCAPH2, NCEH1, NCOA1, NCOA2, NCR3LG1, NDRG1,
NDUFA5, NDUFS4, NEB, NEBL, NECTIN1, NEDD1, NEDD4L, NEFL, NEMP1, NEO1, NETO2, NEURL1B, NFATC3, NHERF1, NINJ1, NIPA1, NIPAL1, NIPAL3, NKAIN4, NKAPL, NLGN4Y, NLRX1, NOM1, NOMO1, NOPCHAP1,
NOVA1, NPBWR1, NPTX2, NPTXR, NR1D1, NR2F6, NR3C2, NR5A1, NR5A2, NRGN, NSG1, NSMCE2, NSUN6, NT5C3A, NT5E, NTN1, NTNG2, NUB1, NUDT10, NUP50, NUP62CL, NXF1, NXT2, OCIAD1, OGDH,
OGFOD1, OMA1, OR11G2, ORC4, OSBP2, OSBPL10, OSTM1, OSTN, OTP, OTUD1, OTULINL, OVGP1, OVOL1, P2RY1, P4HA2, PAAF1, PABPC1L, PABPC1L2B, PAG1, PAIP2B, PALLD, PANK1, PANK2, PANX2, PAPPA,
PAPSS2, PARD6B, PARD6G, PARP16, PASD1, PATJ, PBLD, PCCA, PCDH17, PCDH7, PCDH8, PCDH9, PCDHA4, PCMT1, PCMTD1, PCNA, PCSK5, PCSK6, PDE1A, PDE4C, PDE4D, PDE4DIP, PDE7B, PDHX, PDSS2,
PDXK, PDXP, PDZD2, PDZD4, PDZD8, PDZRN3, PEG3, PER2, PGA4, PGPEP1, PGR, PGRMC1, PHACTR1, PHETA1, PHF10, PHF5A, PHLDA2, PHLPP1, PHRF1, PIDD1, PIGK, PIGN, PIK3R3, PIK3R4, PIM2,
PIMREG, PIP5K1A, PITHD1, PITPNC1, PITPNM1, PITRM1, PITX2, PKP2, PLAC8, PLCD1, PLCL2, PLEK, PLEKHA6, PLEKHM2, PLPBP, PLS1, PLTP, PMAIP1, PMPCA, PNKD, POC1B, POC1B-GALNT4, POLG2, POLH, POLR1A,
POLR1D, POLR1G, POLR2A, POLR2H, POLR2K, POMGNT2, POMP, POPDC1, POU3F1, POU6F2, PPAN-P2RY11, PPARA, PPHLN1, PPIH, PPM1D, PPP1R12C, PPP1R14C, PPP1R2, PPP1R26, PPP1R3F, PPP2CB, PPP2R2D, PPP4R3A, PRDM1, PRDM8,
PRG2, PRKAB1, PRKAR2B, PRKCA, PRKCB, PRKCD, PRKD2, PRNP, PRPF18, PRPS2, PRSS12, PRSS56, PRSS57, PSMD8, PSTK, PSTPIP2, PTER, PTPN3, PTPRJ, PTPRU, PTX4, PURG, PXK, QNG1, QPCT,
QRICH2, RAB11FIP1, RAB11FIP2, RAB20, RAB21, RAB22A, RAB27A, RAB29, RAB31, RAB8B, RABGEF1, RAD21L1, RAD51C, RASD1, RASL11A, RB1, RBBP6, RBBP8NL, RBM24, RBM44, RBM48, RBPMS2, RCAN1, RCBTB1, RCBTB2,
RCHY1, RDH10, RECQL, REPS2, REV3L, RFPL4B, RFX7, RGMA, RGS20, RHBDL2, RHOD, RIC1, RIPK2, RMC1, RMI1, RMND5A, RNASE7, RNF114, RNF13, RNF182, RNF185, RNF19B, RNF32, ROM1, ROPN1B,
RP1L1, RPL26L1, RPS6KA1, RRM2B, RRP36, RRP8, RSPO3, RTL5, RTN4RL1, RTTN, RUNDC3B, RXFP3, RYBP, S1PR3, SAC3D1, SACK1D, SAMD5, SAMD8, SAMSN1, SAP130, SAP30BP, SBF1, SBNO1, SCIMP, SCIN,
SCML1, SCN3B, SCN4B, SDC1, SDCBP, SDE2, SDHA, SDK2, SELENOF, SELENOK, SELPLG, SEMA4A, SEMA4B, SEPHS2, SERINC1, SERINC5, SERPINB1, SERPINB2, SERPINC1, SERPINE2, SERPINI1, SERTAD1, SERTAD2, SESN1, SESN2,
SETD3, SETD7, SFRP4, SFT2D1, SGMS1, SH3BP5L, SH3RF2, SHANK1, SHC4, SHISA2, SHOC2, SIK3, SIM2, SIPA1L2, SIX1, SIX2, SIX4, SKAP2, SLAIN1, SLAIN2, SLC10A3, SLC12A4, SLC16A10, SLC18A3, SLC22A23,
SLC22A5, SLC25A23, SLC25A25, SLC25A30, SLC25A4, SLC25A44, SLC26A2, SLC2A13, SLC2A8, SLC30A1, SLC31A1, SLC32A1, SLC35D1, SLC35E1, SLC35E4, SLC35G2, SLC38A1, SLC39A6, SLC39A8, SLC39A9, SLC43A2, SLC49A4, SLC4A11, SLC4A8, SLC6A13,
SLC6A8, SLC71A2, SLC8A1, SLC8A3, SLC9A1, SLCO3A1, SLIT2, SLMAP, SMAD5, SMAP2, SMCR8, SMIM24, SMIM29, SMIM3, SMTN, SMTNL2, SNAI2, SNAP47, SNAPC1, SNCG, SNRNP27, SNX2, SNX30, SOCS2, SOD1,
SORBS1, SORL1, SOWAHC, SOX11, SOX9, SPATA18, SPEM3, SPI1, SPINT1, SPINT2, SPRED2, SPRTN, SPRY1, SPTLC1, SPTSSA, SRC, SRF, SRP68, SRSF8, ST8SIA5, STAMBPL1, STARD10, STARD8, STAT3, STAU2,
STIM1, STIM2, STK11, STK26, STK32B, STOM, STON2, STPG1, STS, STX6, STXBP1, SUCO, SUMO2, SUSD1, SYN2, SYNE3, SYNJ1, SYNM, SYNPO2, SYTL2, SYTL3, TAB2, TAB3, TAC3, TACR2,
TAF3, TAF7L, TAPT1, TBC1D2, TBC1D23, TBC1D5, TBCC, TBCEL, TBKBP1, TBX21, TBX3, TCAP, TCEA3, TCEAL7, TCF20, TCF7, TDRD7, TEAD3, TENT5A, TENT5C, TEPSIN, TERF2IP, TESK1, TEX13D, TEX14,
TEX30, TGFA, TGFB3, TGFBR1, TGFBRAP1, THAP10, THAP9, THBD, THOC3, THRB, TIGAR, TIMM21, TINAGL1, TJP2, TKTL2, TLCD2, TLCD4, TLE4, TM2D1, TM9SF2, TMCO1, TMEFF2, TMEM127, TMEM131, TMEM132E,
TMEM164, TMEM170B, TMEM185B, TMEM200A, TMEM243, TMEM248, TMEM31, TMEM38B, TMEM47, TMEM51, TMEM59, TMEM63B, TMEM81, TMOD1, TMT1A, TMTC1, TMTC2, TMX4, TNFRSF10A, TNFRSF10C, TNFSF9, TNKS2, TNRC6C, TOLLIP, TOM1L2,
TOMM70, TOP1, TOR1AIP2, TOR1B, TOX2, TOX4, TPBG, TPP2, TPRG1L, TPRN, TRAFD1, TRANK1, TRAPPC14, TRAPPC2L, TRAPPC8, TRIB1, TRIM2, TRIM21, TRIM3, TRIM35, TRIM38, TRIM55, TRIM8, TRIM9, TRMT44,
TRMU, TRPC1, TRUB1, TSGA10, TSLIG2, TSPAN11, TSPAN31, TSPAN32, TSPAN4, TTC7A, TUBA4A, TUSC2, TUSC3, TVP23B, TWIST2, TWSG1, TYMS, UBA3, UBAP1, UBE2N, UBE2QL1, UBE2V2, UBE2W, UBE3B, UBFD1,
UBIAD1, UBL3, UBLCP1, UBR3, UBXN7, UGT2B7, ULBP1, ULBP2, UNC5C, UNC5D, UPF1, UQCC1, URB1, USP11, USP38, USP43, USP9X, UTF1, UTP3, VCPIP1, VDR, VEGFC, VGLL3, VLDLR, VMA12,
VPREB3, VPS41, VPS4B, VSIG2, VWCE, WDFY2, WDFY4, WDR33, WDR44, WDR47, WDR81, WEE1, WHRN, WIPI2, WNK2, WNK3, WNT3A, WNT7A, WWP1, XAB2, XIRP2, XPC, XRCC4, YAP1, YBX2,
YBX3, YIPF7, YPEL5, YY1, ZBTB10, ZBTB11, ZBTB7C, ZCCHC12, ZFAND6, ZFP90, ZFPM1, ZFTRAF1, ZG16B, ZHX1, ZIC2, ZKSCAN5, ZMPSTE24, ZMYM5, ZNF106, ZNF175, ZNF274, ZNF277, ZNF28, ZNF324, ZNF335,
ZNF347, ZNF350, ZNF367, ZNF385A, ZNF394, ZNF425, ZNF441, ZNF503, ZNF525, ZNF530, ZNF561, ZNF57, ZNF584, ZNF585A, ZNF585B, ZNF596, ZNF597, ZNF600, ZNF620, ZNF622, ZNF654, ZNF703, ZNF778, ZNF79, ZNF790,
ZNF816-ZNF321P, ZNF823, ZNF853, ZNHIT1, ZNHIT3, ZSWIM3, ZSWIM5

Down-regulated or lower (1296):
AAAS, AARS1, AARS2, ABCA5, ABCB7, ABCC10, ABI3, ABL1, ABL2, ABRAXAS1, ACAD9, ACLY, ACOD1, ACOT13, ACOT9, ACSF3, ACTG1, ACTR1A, ACTR3B, ACVRL1, ADAMTS18, ADAR, ADD3, ADGRL4, ADNP,
ADSL, AFAP1, AGGF1, AGK, AGO1, AGO2, AGO4, AGPAT4, AGTPBP1, AHI1, AHNAK2, AK2, AKAP9, AKNA, AKR1A1, AKT3, ALDH18A1, ALG12, ALPK1, ALPK3, AMN1, AMOTL2, AMPD2, ANAPC5, ANAPC7,
ANK3, ANKFY1, ANKRD1, ANKRD27, ANKRD28, ANKRD50, ANKRD52, ANKRD55, ANO6, ANP32E, AOPEP, AP1M1, AP3M2, AP3S2, AP5S1, APBB2, APEX1, APOOL, AQR, ARF6, ARFGAP3, ARFRP1, ARHGAP11A, ARHGAP18, ARHGAP19,
ARHGAP28, ARHGAP29, ARHGEF15, ARHGEF2, ARID2, ARID4A, ARL10, ARL13B, ARL2BP, ARL4A, ARL5A, ARL6, ARMC8, ARMCX2, ARMCX4, ARMCX5, ARMCX5-GPRASP2, ARPC1A, ARPIN-AP3S2, ARSJ, ART4, ARTN, ASXL1, ATF7IP, ATOSB,
ATPAF1, ATPAF2, ATXN1, ATXN3, ATXN7L3B, AUTS2, AZIN2, B3GALNT2, B3GALT6, BCAP29, BCAR3, BCAT1, BCAT2, BCKDK, BCL10, BCL11B, BCL2L2, BCL6B, BCL7B, BCL9, BET1, BICRA, BNC2, BORA, BPGM,
BRD3OS, BRD7, BTBD19, BTBD3, BTBD6, BTBD7, BTN3A1, BTN3A3, BZW2, C17orf75, C1orf54, C1QTNF5, C22orf39, C2CD5, C5orf24, C6orf62, CACNB3, CALD1, CALHM5, CALM1, CAMKK2, CAMLG, CAMTA2, CAND2, CAPRIN2,
CAPZA2, CAV2, CAVIN2, CAVIN3, CBX1, CBX2, CBX3, CBX5, CC2D2A, CCDC28B, CCDC61, CCDC71, CCDC88A, CCDC97, CCDC9B, CCN2, CCNA2, CCNB2, CCNG1, CCT3, CD37, CDAN1, CDC27, CDCA7, CDH5,
CDPF1, CENPC, CENPE, CENPF, CENPI, CENPM, CEP170, CEP250, CEP290, CEP57L1, CEP70, CEP85, CERK, CFAP97D1, CHAF1B, CHCHD1, CHD1, CHD1L, CHD7, CHEK2, CHFR, CHN1, CHORDC1, CHST1, CIBAR1,
CISH, CLCC1, CLDN11, CLEC14A, CLEC1A, CLMN, CLPB, CLTC, CMTR1, CNBP, CNIH1, CNOT12, CNTRL, COMMD10, COPA, COPB1, COPS7B, COX19, COX20, CPAMD8, CPLANE1, CPSF3, CREB1, CRY2, CSF2RB,
CSNK1E, CSRP1, CTBP1, CTNNB1, CTPS1, CTTNBP2NL, CUEDC1, CUL5, CUL9, CXorf38, CYB561D1, CYBC1, CYP20A1, CYP27C1, CYTH2, DAAM1, DBN1, DBR1, DCAF1, DCAF16, DCBLD1, DCUN1D3, DDAH2, DDHD2, DDR2,
DDX1, DDX11, DDX17, DDX54, DELE1, DENND11, DENND5A, DENND6A, DERA, DHCR24, DHCR7, DHDDS, DHH, DHRS7, DHX15, DHX29, DHX40, DIABLO, DICER1, DIMT1, DIP2B, DIS3L2, DLC1, DLG1, DLGAP3,
DNAJB12, DNAJB4, DNAJC12, DNAJC13, DNAJC19, DNALI1, DNMT3B, DPH6, DPYSL3, DRAM2, DRG2, DSCAM, DST, DTD1, DVL1, DYNC2I1, DYNLT5, E2F4, EBPL, ECI1, ECPAS, ECSCR, EDN1, EEF1A1, EEF1AKMT2,
EEF2, EFNA4, EFNB3, EFR3B, EFTUD2, EGFL7, EGLN2, EHD2, EHD4, EHMT2, EIF2S3, EIF3E, EIF3M, ELMOD1, ELOVL5, ELOVL6, ELP6, EMC2, ENTPD7, ENTREP3, EPC1, EPHB4, ERBB2, ERCC6, ERCC6L,
ETV6, EVI5, EWSR1, EXD2, EXOC2, EXOC7, EXOG, EXOSC2, EXOSC8, EXOSC9, EYA3, F2R, FAAP100, FADS2, FAM124A, FAM124B, FAM133B, FAM149B1, FAM171A1, FAM171A2, FAM20B, FAM219B, FAM234B, FAM3A, FAM43A,
FAM76B, FAM89B, FARP2, FARSB, FBLIM1, FBXL2, FBXO9, FDPS, FES, FEZ2, FGFRL1, FHIP2A, FHIP2B, FHL2, FKBP15, FKTN, FLII, FLNB, FLRT2, FMNL2, FMNL3, FNBP1L, FNBP4, FNDC3A, FNDC3B,
FNTA, FOXO1, FOXP1, FPGT, FRMD3, FRMD4A, FRMD4B, FRMD5, FRMD6, FRYL, FSBP, FSTL5, FTO, FUBP1, FXN, FZD8, GAB2, GABPB1, GALK1, GATD3, GBGT1, GDF11, GDNF, GDPD1, GFOD2,
GFPT1, GGA1, GGCT, GJD3, GK5, GLMN, GLYCTK, GMFB, GMPPA, GMPPB, GNL2, GNL3, GNL3L, GNPNAT1, GORAB, GORASP2, GPKOW, GPR151, GPR173, GPRIN1, GRAMD1A, GSPT2, GSTK1, GTF2A1, GTF2E2,
GTF2IRD1, GTF3C3, GTPBP2, H1-10, H2AC11, H2AC19, H2AX, H2AZ2, H2BC11, H2BC18, H2BC4, HACL2, HAPSTR1, HAUS1, HDAC6, HDAC7, HDAC8, HDGFL3, HEATR1, HEATR3, HEATR5A, HEATR5B, HECW2, HERC1, HERPUD1,
HHIP, HIC1, HIF1A, HIP1, HJURP, HMBOX1, HMGA2, HMGXB4, HNRNPA0, HNRNPA3, HNRNPLL, HNRNPR, HNRNPUL2, HOMER3, HOOK2, HOOK3, HP1BP3, HSPA8, HUS1, HYI, ICA1, ICAM2, ICE2, ICMT, IER2,
IFI16, IFNAR2, IFT172, IFT38, IFT56, IFT81, IFT88, IFTAP, IGF2BP1, IGF2BP2, IGF2BP3, IKBKE, IKZF4, IL17RC, ILF3, IMPACT, INO80, INPP4A, INTS11, INTS14, INVS, IPO8, IPO9, IQGAP1, IQGAP3,
IRAK3, IREB2, IRF2BP2, ITPRIP, IWS1, JAG2, JCAD, JMJD1C, JMJD4, JPT2, JRK, KANK1, KANTR, KATNBL1, KBTBD7, KCTD20, KCTD7, KDELR3, KDM1A, KDM3B, KDM5D, KHDRBS1, KIF11, KIF13A, KIF15,
KIF18B, KIF23, KIF2C, KIF7, KIFAP3, KIFBP, KLF7, KLHL12, KLHL18, KLHL23, KLHL27, KLHL9, KMT2E, KNOP1, KPNB1, KRABD2, KRT18, KRTCAP2, LAMTOR1, LARP7, LATS1, LDLR, LGALS9, LHFPL2, LIMD2,
LIMK2, LIMS1, LIX1L, LLGL1, LMBR1, LMBR1L, LMCD1, LMLN, LMNB1, LMNB2, LNX1, LOC102724023, LPCAT2, LRFN3, LRIF1, LRIG3, LRP8, LRRC17, LRRC49, LRRC70, LRRC8C, LRRC8D, LSM8, LTBR, LUC7L3,
LYL1, LZTR1, MACF1, MAGOHB, MAML2, MANEA, MAP1B, MAP2K7, MAP4K5, MAP7D1, MAPK11, MAPK12, MAPK8IP1, MARCKS, MARF1, MARVELD1, MAT2A, MBD6, MBNL1, MBNL2, MBTPS2, MCM3AP, MCM7, MCRIP1, MCRS1,
MCTP1, MDM4, MED12, MED17, MED20, MED22, METAP1, METTL1, METTL26, MEX3A, MEX3D, MGARP, MGAT4A, MIA3, MICAL1, MIDEAS, MIS18A, MIS18BP1, MKI67, MLLT10, MLLT11, MLLT6, MMAB, MNAT1, MOV10L1,
MPDU1, MPHOSPH10, MPHOSPH9, MPST, MPZL1, MRPL1, MRPL12, MRPL3, MRPL35, MRPS16, MRPS18A, MRTFB, MSANTD3-TMEFF1, MSL3B, MSRB1, MSTO1, MT1H, MTFR1, MTG1, MTMR11, MTMR4, MTOR, MTR, MUS81, MVB12B,
MYBBP1A, MYC, MYO1B, MYO9A, MYOF, N4BP2L2, NAA25, NAA40, NADK, NAE1, NAT10, NAT9, NAV1, NBAS, NBEAL1, NBEAL2, NBPF1, NBPF3, NCAPG, NCBP2, NCBP3, NCDN, NCKIPSD, NCOA5, NDRG4,
NECAB3, NEDD9, NEK3, NEK6, NEMF, NF1, NF2, NFAT5, NFATC2IP, NFS1, NFYA, NHSL2, NIN, NIPSNAP3A, NLE1, NLRP1, NNMT, NNT, NOB1, NOL4L, NOL6, NOL8, NOX4, NPAS2, NPPA,
NR2F2, NRARP, NSD2, NSMCE4A, NSUN4, NTAQ1, NUDCD3, NUDT2, NUDT21, NUDT3, NUDT4, NUDT4B, NUF2, NUMBL, NUP214, OCRL, OGG1, OGT, OPHN1, OR2A5, ORAI2, OSBPL11, OSBPL5, OSGEP, OTOGL,
PABPN1, PAFAH1B1, PAFAH1B3, PAFAH2, PAIP1, PARP12, PARP2, PARVA, PAXBP1, PBRM1, PBX2, PCDH1, PCDH18, PCDHGA10, PCDHGB6, PCGF3, PCGF6, PCNX1, PCNX3, PCYT2, PDCD11, PDE3A, PDE4B, PDE7A, PDGFB,
PDK3, PDLIM2, PDLIM7, PDPK1, PEX2, PFAS, PFKFB3, PFN2, PGF, PGGT1B, PHB2, PHC2, PHETA2, PHF14, PHF20, PHF20L1, PHF6, PHLDB1, PHLDB2, PHTF1, PIAS3, PIGA, PIGO, PIGU, PIR,
PKNOX2, PLAA, PLAGL2, PLEKHG1, PLEKHO1, PLK1, PLK2, PLOD2, PLPP5, PMF1-BGLAP, PMM2, PNMA1, PNMA2, PNRC2, POGZ, POLK, POLR3B, POMK, PPFIA1, PPIL2, PPM1F, PPOX, PPP1R10, PPP1R11, PPP1R3B,
PPP2R1B, PPP2R3A, PPP2R3B, PPP3CA, PPP3CB, PPP6R2, PPRC1, PRAF2, PREX2, PRKACB, PRKCE, PROC, PROSER3, PROX1, PRPF38B, PRPF39, PRPF40B, PRR14L, PRRC1, PRRC2A, PRSS53, PRTG, PSMA1, PSMG4, PSORS1C1,
PTEN, PTGES2, PTP4A2, PTPMT1, PTPN12, PTPRB, PTPRF, PUM3, PUS7, PWP2, PWWP3A, PXDN, QDPR, RAB18, RAB1B, RAB28, RAB30, RAB3B, RAB4B, RABGGTB, RABL6, RACK1, RAD51D, RAI14, RALA,
RALGAPA1, RAN, RANBP2, RASGRP3, RBBP4, RBBP9, RBFA, RBM12, RBM12B, RBM28, RBM34, RBM39, RBM41, RBMS1, RCC2, RELA, REV1, REX1BD, RFX2, RFXANK, RGPD8, RGS3, RGS4, RHOB, RHOJ,
RIOX2, RLIM, RNASE12, RNASEH1, RNF121, RNF14, RNF215, RNF216, RNF41, RNF44, RNMT, ROBO4, ROGDI, RPL17-C18orf32, RPL5, RPL7L1, RPS6KA2, RPUSD4, RRM2, RSAD1, RTCA, RTEL1, RUNX1T1, RWDD1, SACS,
SAE1, SAMD14, SANBR, SAP30L, SAT2, SAYSD1, SBK1, SCAF1, SCAF11, SCAF8, SCAI, SCD, SCHIP1, SCN8A, SCOC, SCRN2, SEC22C, SEC23IP, SEC24D, SEC31A, SEL1L, SEMA6D, SESTD1, SETD5, SETX,
SF3A2, SF3B3, SFPQ, SFT2D2, SFXN2, SFXN3, SGK3, SGSM3, SH3BP4, SH3GLB1, SH3PXD2B, SH3TC1, SHC3, SHPRH, SHROOM4, SIRAL2, SKA1, SKA3, SKIC2, SKIC8, SLC10A7, SLC11A2, SLC17A9, SLC19A1, SLC20A1,
SLC25A12, SLC25A2, SLC25A22, SLC25A40, SLC25A48, SLC25A51, SLC25A6, SLC27A4, SLC2A3, SLC35E2B, SLC36A1, SLC38A2, SLC4A7, SLC5A3, SLC7A1, SLC7A6, SLC9A8, SLFN11, SLX4, SMAD6, SMARCA4, SMARCAD1, SMARCB1, SMC5, SMC6,
SMIM10L1, SMIM30, SMIM44, SMIM8, SMURF2, SNAI1, SNAP23, SNPH, SNRNP48, SNRPA, SNRPD2, SNX17, SNX24, SNX5, SOBP, SOCS3, SOX13, SOX17, SOX18, SOX4, SPAST, SPC24, SPC25, SPG11, SPNS1,
SPTAN1, SPTLC2, SQLE, SRCAP, SREBF2, SREK1, SRI, SRP72, SRRD, SRSF10, SRSF2, SRSF3, SRSF7, SSH1, SSR1, ST6GALNAC4, STARD7, STAT5B, STAT6, STEAP1B, STEAP3, STIL, STIMATE, STK36, STK38L,
STRADA, STRIP1, STX12, STX16, SUGT1, SULT1B1, SYDE1, SYNCRIP, SYNPO, TAB1, TADA2A, TAF1, TAF15, TAF1D, TAF6L, TAF9B, TAL1, TAMALIN, TAMM41, TANGO6, TATDN3, TAX1BP3, TBC1D16, TBC1D19, TBC1D25,
TBC1D9B, TBCK, TBL1XR1, TBL2, TCAF1, TCERG1, TCF12, TCF15, TCF7L2, TCIM, TCIRG1, TDG, TEAD2, TELO2, TENT2, TFAP4, TFE3, TGFB1I1, TGFBR2, TGM2, THADA, THAP8, THBS1, THEM6, TIA1,
TIAL1, TIMELESS, TIMM9, TIPE1, TLCD5, TMBIM4, TMCC1, TMED3, TMEM106A, TMEM131L, TMEM150A, TMEM165, TMEM167B, TMEM168, TMEM184B, TMEM200C, TMEM209, TMEM234, TMEM237, TMEM254, TMEM260, TMEM39A, TMEM39B, TMEM44, TMF1,
TMLHE, TNFSF18, TNIK, TNRC6A, TNS1, TNS2, TOMM20, TONSL, TOR4A, TP53BP1, TPR, TPST1, TRA2A, TRAF7, TRAM1, TRAPPC3, TRIM13, TRIM27, TRIM28, TRIM5, TRIM6-TRIM34, TRIM65, TRIO, TRIOBP, TRMT61B,
TRNT1, TRPA1, TRPV4, TSEN15, TSEN2, TSLIG3A, TSPYL4, TTC23, TTC4, TTC5, TTLL12, TTLL4, TUBA1A, TUBB, TUBB3, TUBE1, TUBGCP3, TUT1, TWF2, TXNDC11, TXNRD2, TYK2, UBA1, UBA7, UBAP2L,
UBE2E2, UBE2G2, UBE2J1, UBE2K, UBE2S, UBE3D, UBE4B, UBQLN2, UCK2, UGDH, ULK2, USP13, USP22, USP25, USP28, USP3, USP34, USP40, USP42, USP48, USP9Y, UXT, VAPB, VCPKMT, VDAC3,
VEZF1, VEZT, VHL, VIM, VIPAS39, VPS13A, VPS13B, VPS13C, VPS35L, VPS36, VPS4A, VPS54, VRK2, WASF3, WASHC3, WDFY1, WDR11, WDR13, WDR70, WDR76, WIPI1, XBP1, XIAP, XPO7, XYLB,
YEATS2, YEATS4, YLPM1, YTHDC2, YWHAQ, YY2, ZBED1, ZBTB20, ZBTB22, ZBTB24, ZBTB33, ZBTB38, ZBTB39, ZBTB4, ZBTB45, ZC3H10, ZC3H11A, ZC3H7A, ZC3HAV1L, ZCCHC8, ZDHHC13, ZDHHC14, ZDHHC24, ZEB2, ZFAND5,
ZFHX3, ZFP1, ZFP30, ZFP69B, ZFPM2, ZFTA, ZFX, ZFYVE27, ZFYVE9, ZKSCAN2, ZMIZ2, ZMYM1, ZMYM3, ZNF12, ZNF136, ZNF146, ZNF184, ZNF205, ZNF22, ZNF25, ZNF254, ZNF260, ZNF280B, ZNF280C, ZNF285,
ZNF3, ZNF322, ZNF33A, ZNF33B, ZNF346, ZNF354C, ZNF426, ZNF449, ZNF460, ZNF48, ZNF496, ZNF507, ZNF512, ZNF552, ZNF579, ZNF581, ZNF583, ZNF587, ZNF587B, ZNF589, ZNF618, ZNF619, ZNF624, ZNF638, ZNF639,
ZNF675, ZNF70, ZNF710, ZNF737, ZNF766, ZNF772, ZNF780A, ZNF792, ZNF8, ZNF839, ZNF84, ZNFX1, ZNHIT6, ZNRF1, ZSCAN2, ZSCAN26, ZSCAN32, ZSWIM4, ZSWIM8, ZZEF1, ZZZ3
